Gene set: GSK-2816126
Species: Homo sapiens
Database: Enrichr library LINCS L1000 Chem Pert Consensus Sigs
Set type: genes differentially expressed after treatment with a drug or compound
Resource: https://maayanlab.cloud/sigcom-lincs/#/Download

Up-regulated or higher (247):
AASDHPPT, ACAT2, ADGRF5, ADGRG2, ADH1C, ADIRF, ADRA2A, AMIGO2, ANXA1, AREG, ARHGAP29, ARMCX1, ARNT2, ATF1, ATG3, BBOX1, BICC1, BTG3, C1D, CCL19, CD200, CD52, CD69, CDC20, CDC42EP3,
CDC7, CDCA4, CDK1, CDKN3, CEP170, CHAC1, CHIC2, CHST15, CILP, CKS1B, CKS2, CLIC5, CNN3, COMMD8, CRABP1, CRABP2, CRELD2, CREM, CRIP1, CRLF3, CRYZ, CSRP2, CTNND1, CX3CR1, CXADR,
CXCL12, CXCL13, CXCL14, CXCL6, DCK, DDB2, DHRS2, DNAJB4, DOCK4, DOK5, DPYD, DTL, DYNLT1, EIF2S1, EIF5A, EN1, ENPEP, EVI2A, F2RL1, FABP4, FABP7, FADS1, FEN1, FHL1, FRZB,
FSCN1, FST, G0S2, G3BP2, GATA6, GBP1, GCH1, GINS1, GINS2, GJA1, GMFB, GNG11, GRB7, GREM1, GRK5, GSPT2, GUCY1A1, HEY1, HMGB2, HMGCS1, HMMR, HOPX, HOXD1, HSD17B2, HSPA13,
HSPA6, HTRA1, ICAM2, IDI1, IFI16, IFT25, IGFBP4, IL13RA2, IL15, IRAK3, JADE3, JCHAIN, JPT1, KCNJ16, KHDRBS3, KLK5, KRT18, KRT19, KRT23, KRT8, LACTB2, LDB3, LIMCH1, LMNB1, LMO2,
LPAR1, LRP2, LRRC40, LXN, LY96, MB, MCUB, MDK, MGAM, MGAT2, MMD, MPC1, MRPL13, MRPL18, MSMO1, MTHFD2, MTRR, MYBL1, MYBPC1, NDE1, NDUFA6, NECTIN3, NMU, NNMT, NPTX2,
NPY1R, NR1H4, NTRK2, NUP50, NUSAP1, NXT1, OIP5, PAQR3, PDGFRA, PDLIM5, PEG10, PELI1, PIP, PLAAT3, PLAC8, PLCXD1, PLEKHM1, PLIN2, PLK1, PLK2, PLN, POLE2, POSTN, PPP1R13B, PRKACB,
PRKCI, PRKD3, PTGER4, PTHLH, RAP2A, RAPGEF5, RBBP8, RECK, RGS13, RGS2, RNF138, ROBO1, RPA3, RPS27L, RRAS2, RRM2, S100A8, SAMD4A, SAMSN1, SAP30, SCGB1D2, SCGB2A1, SCGB2A2, SEMA6A, SERPINB5,
SGCE, SGK1, SH2B3, SKP2, SLC25A15, SLC38A1, SLC3A1, SLCO4C1, SMPDL3A, SNAI2, SNRPG, SOX11, SPART, SPINK1, SUPV3L1, SWAP70, TCEAL9, TFAP2C, TFPI2, THBS1, THBS2, TIMM10, TIMM9, TIPRL, TM4SF1,
TMEM70, TNFAIP6, TNNT1, TOP2A, TOX, TPBG, TRIM2, TSPAN13, TSPYL5, TTC33, TUBB2B, TXNDC9, TYMS, UBE2C, UBR7, VCAM1, VRK1, WASF1, WT1, ZBTB20, ZNF395, ZWINT

Down-regulated or lower (248):
GLG1, BPIFA1, DDOST, LAMA3, TMED3, CD74, C1S, PRPF31, TGFBI, GLUL, MPHOSPH8, PRSS21, TCN1, AKAP8L, TENT5A, GALNT12, ALDH2, SPATA20, GPNMB, LTBR, KLHDC10, HDLBP, CIZ1, RBPJ, OXA1L,
INPP4B, SH3YL1, TFF1, ABHD2, CMTR1, CRLF1, ZNF91, SNRNP70, BPGM, GSN, SPTBN1, MVP, KDELR1, SMYD3, SECISBP2L, CST3, NUCB1, ERC1, VKORC1, COG5, CTSH, PBXIP1, HLA-DRB1, FBXL12, RPS4Y1,
BST2, PCYOX1, MKRN1, HSPG2, CARMIL1, WIF1, TCAF1, BCAP31, SND1, PGD, LRBA, PIAS3, YIPF3, RALGDS, LAMP1, CDK2AP1, SLC35E1, FKBP2, TCF25, DVL1, EXOC7, ATXN1, CUX1, FMO2, OS9,
TOM1, AGR2, SCGB1A1, IER3, CADM1, MUC5B, NDUFA10, PLD3, TGM2, MLXIP, BHLHE40, SERPING1, SEMA3B, BAG1, IRS1, ENPP2, STEAP3, DAPK3, LTBP3, PGC, C2CD2, VAT1, PGGHG, NBPF10, FLNA,
WNT4, GSTP1, GRN, SIDT2, CNPY3, HEXA, CREG1, COL4A2, HUWE1, LTBP2, CD82, HLA-B, CKB, PLOD1, DNM1, LOXL1, CREB3L2, ERP29, PILRB, MBTPS1, KYNU, THOC2, ZNF768, SMARCD2, RRBP1,
FBN1, TMPRSS2, RAMP1, STAT3, AKAP13, MSX1, KIF1B, JADE2, TNFSF10, MAN2B1, MAN2C1, CES1, GOLGA2, TIMP3, STX1A, ARIH1, C1R, EIF2AK1, DST, FGFR3, ITGA6, TWF2, GP1BB, COL9A3, RERE,
ASL, BUD23, COPS7A, GDE1, ERAP2, SRPX, FUCA1, RASA4, MAN2A1, GANAB, NT5DC2, CUL7, P4HB, FAM50A, CTSB, TICAM1, TBC1D17, TNFRSF14, GADD45G, NAPA, TTC3, ULK1, AMDHD2, KLHL21, PLXNB1,
GSTK1, CAPNS1, LGALS3BP, PTCH1, ECPAS, ZKSCAN1, OGFOD3, COL18A1, CPEB1, GREB1, MGP, ACSL1, DIRAS3, VWA8, DMD, ZMAT3, ATP6AP1, EGR1, PEBP1, SEMA4D, CASP2, CHI3L1, RAB25, UBXN7, RNF130,
NQO1, PRMT1, ENO2, TARBP1, SFRP1, ERMP1, CAPG, ATP6V0E2, TGFBR2, EDF1, CD99, ECHDC2, EHBP1, FAXDC2, SFTPB, TM7SF2, MLPH, PLBD1, CCNL2, FUS, KMT5B, CCNB1IP1, ABCC5, CHD4, NFATC3,
LEF1, CD151, EIF4G1, DYNC1H1, CD14, COG7, GPI, SRRM2, RETREG3, SFRP4, NCOR2, SLC39A6, GPC3, XRCC1, CCT3, TACC1, NUMA1, CTTN, SLIT2, RXRA, TSC2, CA12, RNASET2
